Organism: Homo sapiens
Source: Enrichr library LINCS L1000 Chem Pert
Set type: genes differentially expressed after treatment with a drug or compound
Resource: https://clue.io/

Up-regulated or higher (137):
SPATA20, HCAR3, RARRES1, SH3BGRL, LCN2, EFEMP1, MAOA, IFITM1, TPM1, GABARAPL1, PLAAT4, CFD, TCEAL4, MUC1, TNS1, ATF3, RGS2, GM2A, GJA1, ISG15, PROS1, PDCD4, SCPEP1, HSPB8, ASS1,
RASSF2, DCN, KRT8, ACKR3, LTBP1, PAK6, STS, TRIM16, APOL1, C1S, VPS13C, CP, TNXB, PIK3C2B, CYP4B1, RETREG1, GPNMB, CFB, SULT1A1, MME, PAM, IGFBP3, SIK1, CLU, YPEL5,
CA12, EPS8L2, TLE1, KRT15, GADD45B, AOPEP, SPINT1, FBLN1, CBLB, PDLIM1, RCN1, H2AC6, WFDC2, TXNIP, SYBU, SLC1A1, TNFSF10, BLVRB, IFI6, DDR1, DEFB1, GAA, ZBTB16, ABHD4, UST,
GSN, WDR45, TRIM29, WDTC1, CAV1, BPIFA1, TRIM22, DIAPH2, LGALS3BP, C1R, HPGD, F13A1, FXYD3, TSC22D3, BTG1, SCNN1A, CSTA, SULF1, PDZK1IP1, TP53I3, NUPR1, ATP2B4, LBH, RGS1, BNIP3L,
OLFML2A, IFI27, MYL9, MAF, EGLN3, SYNE2, CELF2, ORAI3, EFNA1, DNAJB2, H2BC5, SOD2, MXRA5, IL1B, H2BC12, SAT1, COL1A1, GOLGA8A, ANXA4, PLS3, PALLD, RABGAP1L, SERPINF1, OPTN, FBLN2,
C3, SPTSSA, BTG2, PPL, SCGB1A1, STOM, BPGM, GLUL, CAPN1, KRT19, PYCARD, SOX4

Down-regulated or lower (149):
YKT6, PLK4, MKI67, CEP55, CDC20, KIF18B, NCAPG2, CKS1B, TTK, CDKN2C, RFC5, TMEM97, ZWINT, HBEGF, CDCA4, EGR1, SPDL1, ELOVL2, UBE2S, CDKN3, FEN1, TACC3, PRSS3, DONSON, IFRD2,
GINS2, SERPINE2, DNAJC9, MAD2L1, KIF20A, FOSL1, AURKA, SOX9, GAL, MELK, ASF1B, MCM2, MYBPC1, GTSE1, NETO2, GINS1, SPRY2, USP1, SHCBP1, BIRC5, DEPDC1, STEAP1, HMGA2, FOXM1, RFC2,
SPHK1, MYBL2, LIG1, ECT2, NCAPH, NEIL3, RAD51AP1, FANCG, MCM6, ALDH1A3, PLK1, CDC6, MCM10, ANPEP, RRM2, CDK1, NEK2, H2AX, CENPF, BUB1, MCM7, SLC20A1, BZW1, RAC2, SPC25,
MCM5, RRM1, DUSP6, PHLDA2, TPX2, MAP4K4, PRC1, DUSP4, EREG, KIF15, DLGAP5, UBE2C, ASPM, HMMR, LMNB1, CCNF, HSPD1, LBR, HMGB2, HHEX, UPP1, CENPU, EZH2, CENPN, H4C3,
SRGN, KIF11, PHLDA1, NAV3, EIF4EBP1, EIF5, IL17RB, CCNA2, HMGA1, CENPA, SNRPB, PCSK1, DTL, TIPIN, CDCA3, MCM4, NPTX2, KIF14, SPRY4, NT5E, EGR2, TMPO, CCNB2, NCAPG, SRM,
SMC4, DBF4, ANP32E, TRIP13, PBK, TOP2A, PCNA, PARP2, MCM3, CDC25A, ATAD2, TYMS, CCND1, PSAT1, HJURP, COTL1, POLE2, VRK1, PRIM1, TNC, APOBEC3B, IER3, RFC3, EXO1

Set: LJP005 MCF10A 24H-PD-0325901-0.04
